Organism: Homo sapiens
Source: Enrichr library RummaGEO DrugPerturbations 2025
Set type: genes differentially expressed after treatment with a drug or compound
Resource: https://rummageo.com/

Up-regulated or higher (996):
ZNF223 ZNF486 H3-3B ATP8B4 ZNF614 ZNF701 RPS6KA1 PKDCC CD79A RPS3A CYRIA RPS3 WARS2 TIMM13 STAP2 DDX56 MEX3A AQP5 CD151 RPSA UAP1 IPO4 ARHGAP25 ZNF880 FAM86B1
EIF3L ZNF296 ZC3H12C IFITM3 COL4A1 UTP14A SNRPD2 RPS8 LITAF PODXL2 ZNF257 GBE1 PCNA RPL3 COX7B CYFIP1 IQGAP3 ZNF626 ARK2C RPS26 DENND2A STK10 MAPK13 NSA2 LCN8
RBM22 KCNJ2 ADGRE5 RPS18 PHYHD1 ZNF320 APAF1 GREB1 H3C7 SMAD5 IGSF3 GLP1R ARHGAP29 RABEPK SCYL1 CDKN2A OSBPL1A IL15RA ZNF350 TMSB15B PTP4A1 MDK NFKB1 LARP7 TP53BP2
RPS13 PUM3 ZNF629 LCN6 HLA-DOA FAM81A SCPEP1 HEPHL1 FOXF2 MOV10 MILR1 DDX49 PARP14 THOC6 CTSO TRIM6-TRIM34 GIGYF1 UEVLD GPR150 SLC66A2 SLAIN1 MORF4L2 PARK7 CMTM4 TMT1A
RPL10A NCDN GBP4 DDX41 COX6B1 ZBTB7B FJX1 LTA4H CYP51A1 GCN1 RPL35A MDGA2 FAAP100 KIF13A FBXO41 FKBP11 HLA-A RPS20 CNN3 ZCCHC2 TUBA1A PLAUR CYS1 RPL37A CHFR
SRSF7 SEC61B ATP5MF VRK2 SETD7 POLE4 SNRPG IGLL5 ECI1 PFAS MTA2 ZNF347 SH3BP4 SPRYD7 SLC7A2 PGLS RPLP0 ARL9 RPL22 NME2 TANC1 NAP1L1 RHOBTB1 PCDH18 SETD6
LY75-CD302 SRP68 SLC25A6 RASA4 NHSL1 CTU2 TMEM183A TSPO RPL14 SCN5A TIMM17A ZNF829 RIBC2 PCBP3 ZNF493 PRDX2 TMEM64 WDR26 ZSCAN9 NANS APRT MEX3C ZNF682 MMACHC ZNF501
PRKD2 RPS11 HSP90AB1 RAVER1 FBXW7 TMA7 DDX39B JAK1 RNF135 PDE8A FAU EIF3H L3MBTL4 SLC25A3 TMIE LDHB DENND6B SLCO5A1 OBSL1 LSM7 ANKRD50 HYI LAPTM5 MT1G FGFR2
RACK1 ZNF606 KCNJ12 TRIM28 C4orf54 ZNF85 RPL12 RPS21 MYT1L ZNF737 UNC5D RPS4X PON2 TOMM7 CDC42EP4 PDIA3 ARRB1 SH2D4B DDX19B C19orf18 FAM117A CCDC22 ADAMTS7 AFMID DDX3Y
RPL22L1 PCSK6 ORAI3 RPL27 PHYH CCDC50 HES7 EPHB4 GLDC NOG RNF141 ZNF423 COMMD5 KCNG1 ZFP28 ST8SIA5 MMP17 HSPA1L SLC25A4 CUEDC2 CHD4 IMPACT KDM5C MICALL1 FASN
SCARF1 NR3C1 NOL4 NDUFA11 PHB2 ANOS1 TLDC2 MRRF TMEM256 TELO2 MRPL12 RAB1A BOD1 ITPA ZNF572 TFEB KCNJ16 CTNNB1 TMCC3 EEF2 PCK2 FABP5 TBC1D3E GPRASP2 ANO1
CLIP2 HSPE1 CCDC149 RSL24D1 SDK1 EDF1 SERF2 TMSB4Y PPP1R15B B2M DDTL HLA-DRB3 CCDC124 DNAJC11 ELP2 SERPINB6 RASSF10 NCKAP5 UQCRQ GSTP1 ZFP3 HSPA9 DUSP15 SETX NAGLU
CD58 PRNP NDUFA2 SEMA6B C1QL4 TTC27 FMNL3 CDK18 DRC8 KLF9 DUSP9 ZFY CPNE1 SUN1 GALC HIVEP2 PFDN5 ZNF845 TPT1 ZNF260 CYFIP2 DUSP12 GSDME ZNF280C SHMT2
CHCHD5 NIBAN3 TP53 EIF3F URB1 ALDH1B1 SS18 ZNF607 KLHL14 MTRR CCNI WNK2 COX6C ANKRD33B COL4A2 NCS1 ADGRD1 CCN2 PRR5 MRPL30 RPS16 ZNF649 CASP1 ZNF43 HLA-DRB1
NOC3L DLGAP3 ITGB7 ZSCAN1 PYGL ZNF283 NDUFB8 IRX1 ZIK1 UBQLN4 HRH2 SYNPO FA2H ABCA1 WWTR1 GLYR1 SNX22 ST13 ZDHHC8 EEF1A1 NOC4L RPL5 NDUFV1 ZCCHC18 RPS6
VDR DDX54 IRS2 TAGLN2 RPL26 ALDH1A1 UTP25 CREB5 ZNF582 TARBP1 ACOT2 DACH1 MACROD1 CD163L1 HERC5 SEMA4C THUMPD2 MMP11 NDUFA13 PHTF1 PSMB10 NENF SLAMF1 GRIA1 SYCP2L
ZNF844 MYCBP2 TAF4B ANGPTL2 CMBL LIPE TSPAN3 RPL23 PPFIBP2 RPL17-C18orf32 MT1M UNC93B1 ARAP1 GINS4 HSP90AA1 RPL39 PUF60 KLHL5 ZNF528 MS4A1 CPNE8 RPL4 H2AC12 POLR2F PPIB
IGFBP7 TCERG1L TXN2 TAF7 GALNT14 ZFP69 IL12RB1 CSNK2B PFKM METTL26 VIM PSME2 NDUFAF2 SSR4 CASP3 STAT6 CHD9 ISOC2 RPS4Y1 NTN1 EWSR1 ATP5MC1 SEC31A ZNF568 GNL3
C3orf52 TCF25 SPINDOC PSME1 LAMC1 ZNF469 IL7R HSF1 TIA1 DHX33 CNKSR3 ANXA7 MLIP DHX30 PRRC2C BAZ2B NRG3 SELENON HTRA3 BCL6 TMEM132A RPS5 RPL23A CEACAM21 CPSF1
ANXA2 CHCHD10 CD19 MORC2 SLIRP ANAPC5 ACOT1 H2BC17 FARP2 RPL6 HEBP1 PLIN2 GPATCH4 IPO9 EIF3K GTF3C5 ZNF532 RPL37 ATP1A3 GNL2 GP9 NME4 EIF3D PREPL MYLK2
OXA1L AK3 ZNF45 LCN10 CEMIP2 RRP1B MTAP S1PR4 TASL RPL31 UBA52 TBCA APCDD1 PKN3 PYDC1 LSR TUBB4B HIP1 FOXI3 MYBPH CLEC11A B3GALNT2 NAMPT PFKL SART1
TMEM54 PARD6G CPXM1 CKAP4 AGPAT3 SEMA6D ZFAND5 WDR75 GPX7 HLA-DRB4 UTY WDR18 APOBEC3C INPPL1 RALGDS HIP1R RPLP2 COX4I1 GOLIM4 HERC2 OAT BSG ATG2A DCXR NIPAL2
NDUFA1 ARMCX5 SNCB ZNF114 SAMHD1 FBXW5 STOM PDE1C TUBB6 USP9Y CLUH GRID2IP RIC1 LIMCH1 DELE1 MAP1B NCF4 ARSD KMO ZC3H7B G6PC3 MED24 PPIA ANKS6 NUDT12
SLC44A3 SNRPC NUP188 MAP3K6 NKG7 POLR1A ZNF544 D2HGDH PSMC5 NDUFV3 PTPRF TMEM273 CEBPA ATP1A4 FOXL2NB TIMM8B ARFGAP2 SOD1 ZC3H12D B4GALT2 KDSR ABCF1 ZNF813 PACSIN3 RPL19
LRP3 COPE IFRD2 TOP1MT ZNF665 EEFSEC GPSM1 AKR1B1 MARVELD1 NME1 NOL6 EEF1G PARVB TRIP6 PRMT1 RPS17 ZNF24 SNX5 NHERF2 HMHB1 ACSL1 RPL18A FBXW8 CD276 RTP4
CHST3 ZNF506 RPL30 HSP90B1 UBA7 SRMS ZNF415 PCDHGC4 HIC2 ZNF93 S100A4 MRPL23 VARS1 ADAM15 ZFP36L1 ARL8A NDUFB10 FBL RPS19 FUBP3 PTGFRN PPIF RPS27A H2BC9 ARMCX5-GPRASP2
PTPRM PDCD5 BOP1 SEC16A EIF3G GDF11 DVL1 JUP EIF4A1 EIF3E RPLP1 NSUN4 RFTN1 RPL32 SLC7A3 ARNT2 VASH2 UCHL1 AMER1 SLC37A4 KCNQ4 ZNF879 SAMD4A SREBF2 LIN9
ACBD6 UBFD1 PODXL SOD2 NT5DC3 SRP14 DRAXIN MIOS SDHA MTERF2 NOC2L OGFOD1 SLC33A2 FST GPR155 LDB2 FAM43A SLC6A6 PRRC2B PBDC1 PRDX5 ADCY6 RPL27A KCNJ4 KAZN
RPS12 PCDHGB2 TIFA TEX19 NDUFAF7 SWAP70 TERT ZNF254 TRIM5 ZNF821 EEF1B2 SRC SLC12A9 GABRG1 C10orf71 SEMA3A ZNF140 DNAJC12 ATP5F1E NARS1 IGFBP4 IMPDH2 TTYH2 CSNK1E MGAT5B
BTN3A3 NDUFS6 RPL35 IRF4 TMPRSS4 PEPD ID3 ZSCAN18 HEATR1 CORO6 UBL4A UNK GPCPD1 ANKRD13B ARID4B PHGDH LMF1 ZNF385D EVC2 UBB ZNF234 HLA-DRB5 PELP1 HLA-DPA1 VCL
CD9 CALM1 RPL11 TPR GAA STEAP3 CD74 TUSC1 ATP5MK MTCL1 RAB34 LGALS3BP SOX7 APOBEC3B ZNF441 ENTR1 SRPRA IFITM2 POLR2L SMIM29 SLC25A15 FAM13A ALDH16A1 RPL34 KDM5D
ZNF485 ECPAS TRAP1 LMCD1 CYBA WDR6 NDUFB7 RPL8 MT1E TRABD ASPHD1 PDCD11 TENT5B DNPEP ATP5PF ACTR3B RPS7 C12orf57 NRGN RIPK2 RTCB ZNF311 MDH2 DNAJA1 ACSL5
PABPC4 RPS9 RPS24 TGIF2 HLA-E ZNF90 PRR32 MYO10 RPL18 RAB3GAP2 STX6 WDR46 CRTAC1 BCAR1 MYL6 ATOX1 ZCCHC24 H2AC6 LLGL2 LGI2 FNDC3B HNRNPA1 FERMT1 ZNF28 PYCR1
EFNB2 RPS10 NOP56 CCDC85B ZNF785 COQ8A RPS25 RPL7A NDST1 SLIT2 BCL2L11 ASMTL ARL6IP4 RPS28 GSDMD MOB3C AHCY FOXL2 ACOD1 KLHL9 PDZRN4 ZNF836 ARHGEF10L ZNF135 GADD45GIP1
TRIM44 ADRA2C LILRB4 PARP10 PRKX ATP5MC2 RPL15 EHBP1L1 SEC14L3 COBL OTUD4 GRINA PDIA4 CXCL16 ANO2 RAB13 RPL21 TRIO ANKHD1-EIF4EBP3 PFN4 H2BC12 PFDN2 TRIB1 PRDX1 GTF2H3
CPA6 SPTBN2 RAB11FIP4 LY6E IKZF3 SHANK1 MEGF11 AMN MDM2 SCRIB NLRP3 PDLIM1 VPS13B EIF4EBP1 RRP15 ARHGAP10 XK TBL3 AUH UQCRB TONSL EEF1A2 FSCN1 RPL13A SLC38A5
RPS2 KLF4 CSF2RB CLSTN1 ZNF155 ZNF730 MRPS6 CHD3 DKK1 TOMM40 ZNF253 VANGL2 CASP4 KIF12 ST6GALNAC6 SAV1 SLC17A9 NDUFB9 WDR43 CTNND1 ENY2 GBGT1 ZNF615 BAG1 RNPEP
AMBP ABCF2-H2BK1 LGR6 RPS14 RPL29 NRARP OTUB1 NOAZFP KDM3A EXD3 NACA ZNF808 MCCC2 LARS1 AKR1A1 CAPSL LONRF3 TSGA10IP PRKCD SLC22A16 DUS1L CACNG6 ZNF358 RPL41 METTL13
TOB2 CSRP2 RPL9 DCTD OAF DEPP1 TMSB10 GLUL NOL3 CDYL2 ANXA4 ZSCAN12 TRMT9B DESI2 RPP25L AREG HLA-DRA H2AC11 VAT1L MLST8 EIF1AY SYT1 RPL7 RPS23 SLC26A9
PTH1R RPL38 CGAS PES1 CALR MYRIP SCARB1 ZNF585B IDH3G HSPA8 FIS1 PHRF1 ZNF677 RNF103-CHMP3 CAMKK2 HSPH1 HIGD2A HSPA5 BAMBI ELOVL2 NHP2

Down-regulated or lower (1187):
ZBTB46, B9D1, FSD1, PNMA8A, LRRC9, DPF3, SIX1, SPNS1, PITX1, KIT, ADA, RGS6, GJB2, TMEM98, NKX3-2, KIAA0408, TUBAL3, UBXN10, HOXB7, PLCB2, BLVRA, CDON, PCARE, SAMD10, TNFRSF19,
ADAMTS17, PIANP, TRIM41, CHRNA3, B3GAT1, PXMP4, TRARG1, DRC9, TLE6, APLP1, FERMT2, AACS, PRSS16, ABCA3, ZAP70, CTSG, ULBP1, KSR2, CCDC74B, STX7, CBX7, DEFB1, RNF39, PADI2, SLC40A1,
SLC35G2, CCDC71, TENM1, IFI27L1, WDR1, NIPAL3, IPCEF1, ARMC2, PROK2, TREML2, BEX5, CLDN23, RHOU, TMEM163, CFAP263, GAL3ST3, FCRL4, CCDC74A, PPP4R4, MIER2, PCDHB7, MAP3K9, APBB1, PTGDR2, UAP1L1,
PGBD5, PRSS3, THEMIS, SPAG16, CXADR, KRT1, RIMBP2, SVOPL, CCR5, PTPRS, TAGAP, PINK1, TMEM151A, VWA5A, MUS81, ZNF853, ITPRID2, LRRIQ1, KLHDC7B, DBNDD2, ABHD10, ZDHHC23, DYNC1I1, CCDC91, BMERB1,
EXD2, CHEK2, MRS2, THEM5, GDF10, SLIT3, KRABD3, HOXC9, PXDC1, UBASH3A, GRAMD1C, WWC2, CAMK2N2, SALL2, EPN2, TSPAN5, TMOD2, CNNM1, AKAP5, BACE2, LHX1, ELOVL4, PPEF1, SLC22A17, CLMN,
SLC45A1, SMPD1, PITX2, FECH, OLFM2, MCIDAS, ZNF443, CPVL, UACA, DMRTC1B, CLASP1, TESPA1, CARD10, LCK, LBHD1, ASS1, DLX4, RARRES2, CGN, MOB3A, S100A10, OPLAH, RORC, MYCN, SHTN1,
GIPC3, CALB2, IFNAR2, AGBL2, CCR2, CD244, ZNF597, TSPAN31, POMGNT2, KCNK1, DAB2, GPR17, PVRIG, L1CAM, HPCAL4, SMTNL2, SLCO3A1, ZSCAN23, ITGA1, IRX3, MPP2, LRRN1, LRRC23, FBXO43, ENOSF1,
SIX6, SDC3, YAP1, NCAM1, GPAT3, TET2, GIMAP5, FOXB1, MYO1D, SH2D1A, ILDR2, SMYD4, HSPA4L, AMPH, ADGRA2, UCP1, SNPH, ITK, UBE2E3, GPC3, CACNA1C, NPAS4, NXPH4, SKAP1, KRT2,
IL1RAP, ARSG, MTRF1, SNX10, CAMKK1, TSPAN7, KHDRBS3, TMEM232, ZC2HC1A, FOXC1, SEPSECS, SLC16A9, ALDH1A2, DNAH6, BOK, SLC4A9, LYRM2, HOXD12, SYNJ1, AKR1E2, HOXB13, GGACT, TFAP2C, GVQW3, EMID1,
SH3YL1, IGSF9B, ICAM3, DYNLL2, KCTD11, PAPLN, NEFM, PRAME, TTC16, PEDS1, IGSF22, AQP3, SPSB4, LDHD, S100A5, MAPK15, WASF3, PFKFB2, ADCY1, MFAP4, TRO, CEP126, RTL8A, TPCN1, BMPR1A,
PEX11A, TMTC2, ARHGEF3, ATG9B, IFI27L2, LRRC18, MNX1, SRXN1, CYTH1, CCDC102B, MDH1B, ARMC12, HOXB4, ODF2L, KCNJ13, BANP, DTD1, FHL2, MGA, PDE10A, NBPF8, AMIGO2, SNX9, GUCY2D, ZDHHC21,
EPHB6, GIMAP1-GIMAP5, ZNF783, CLSTN3, XRRA1, ADCY7, KREMEN1, ANO5, AIG1, OCIAD2, EOMES, ESYT3, MPZL3, DMWD, NRN1, SLC12A3, SELENOP, TPM4, RUNDC1, FAM133A, CEP104, MAT1A, HMX3, DRC10, ST7L,
SACK1C, CPEB1, STAB1, CEP295, NKX2-1, OGDHL, UBLCP1, KRT73, ARL4A, ATP12A, TBC1D9, MAGEL2, GSTA4, VSIR, PRDM13, ANKEF1, TNRC6C, DCLRE1A, PRXL2C, SLC46A3, SMARCD3, PKDREJ, XPNPEP1, COL15A1, CEP295NL,
CD84, LSAMP, PRKG2, HOXA7, STXBP5, LAMC3, ATRNL1, ENTPD7, GPR174, SEMA4F, TARP, GIMAP8, RHEX, TRIB3, CD1E, ORM2, GRK1, MB, TACC1, IL12A, CDH4, SPINK2, C8orf44-SGK3, TOX, FAM161A,
SYN2, NKX2-6, ELAPOR2, EPHA1, CCR9, PDZK1IP1, LONRF2, RUBCNL, PAX6, CCDC152, PHC1, PRR33, IGF2BP1, PARD3B, DUSP5, TXNRD3, MAP3K21, GFRA1, TRAF3IP3, GLIPR2, SHISA3, MAP3K15, MSL3B, WSCD1, MOCS2,
ZNF101, ATM, TAMM41, FOXR1, PRCP, ELF4, ZNF594, PPIE, RPGR, CD1D, FGF11, TP53TG5, DSPP, RAB3D, CLIP3, DGKA, CXXC4, GNPDA1, CD8B, FRRS1, PVR, RBPJL, GNG4, PIP4K2C, RNF150,
P3H3, B4GALNT3, CD226, EZHIP, PLS1, BMP10, COL10A1, FOXD3, OSTM1, PLAGL1, ZNF512B, CCDC181, CD3D, ZNF548, PNMA8B, TMEM200A, PALLD, NRIP3, STX1A, HOXD8, TMEM116, KCNK17, OCLN, ASRGL1, STIM1,
TSPAN16, INSM1, GLRB, PTPRU, WDR35, PNMA6A, ENPP1, HES4, ATP6V1G2, SH3GL3, CD8A, TMEM25, KCNC3, IL26, EPB41L4B, RTKN2, TAL1, SLAMF8, BRSK2, ARHGAP27, CORO1A, MIMS2, TRIM4, GALNT18, IL16,
PCDHA12, NPTXR, NEFL, SLC6A8, DST, GCGR, MIGA1, RGCC, GFPT2, ZNF518A, ZNF175, PARVG, RIMKLA, TDRD6, ARMC9, MMP1, EMC9, CCNO, IFT172, SMURF2, LIN28B, SOAT2, MOCS1, TBC1D32, ITGA6,
GPC4, TMPRSS6, NR2F2, PLG, ZNF831, ZIC5, H2AC25, CYP1B1, CCDC112, PCDH10, OSR2, TWIST1, MYEF2, DNAAF11, PXYLP1, CELSR3, MED12L, CCDC184, NUDT16, ATP6V0A4, GPR160, PLEKHG4, MAPT, USP20, FZD8,
SP5, CDKN2D, FAM43B, OTULINL, RHBDL3, MYO1G, KBTBD8, CHGB, DHCR24, KIR3DL2, PIGV, CD5, ZIM3, GSTM3, CCKBR, YOD1, DOP1A, FOXN4, NBPF1, ASTE1, RIPK4, KANSL1, EEF1AKMT2, ACAP1, HGSNAT,
SPAG1, AMZ2, ZNF83, CCDC15, CEP162, NEBL, IFT56, ADAMTSL5, TPBG, ST8SIA2, STYK1, NHERF1, DZANK1, GLB1L2, TSPAN15, PTGER3, RTL6, CYP2R1, NAP1L2, SELPLG, USP27X, PTPN20, TLCD4, GIMAP6, TTR,
RBM11, MAGEA4, MICU3, ARID3B, CNRIP1, SCN3A, DOCK3, FIG4, PLAAT5, SRRM5, ODAD3, CD7, FGR, ECSCR, ZDHHC15, SUSD4, DISP2, LPAR4, HOXC13, CYBRD1, MICAL1, HOXC4, SYCP2, NRP1, GTSF1,
GSC, AGAP9, DENND1B, TTC39B, ADM2, MRGPRF, MINPP1, VNN2, WDR17, YBX3, NCOA7, HOXA10, MKS1, FEV, HEPN1, NLRP11, SMAGP, FYB1, VASH1, SKIDA1, ZNF799, PTPRK, TENT5A, SV2C, GLB1L3,
TTC28, CHST11, MAGED4B, RUNX3, GK5, PSMD5, NAP1L3, GSE1, ERICH5, SYDE2, SOWAHA, SYN1, TNFSF10, DEF6, C2orf15, SLC6A20, LRRC37A3, OR1R1, ZFYVE28, DPY19L2, SOBP, EPHX2, NKX3-1, CFB, AHSG,
JAML, UBE2F, GIMAP4, FAM110C, ACE, TRAT1, HOXC10, CYSTM1, ADAM23, HOXA1, APBA2, SHC3, HENMT1, CDK20, TAC4, HOXB9, ZNF721, GPR162, SLC22A3, CD1C, CEP19, PLCL1, PRKCB, SLC35A4, BBS9,
ZNF365, CEBPE, FGD5, SHOX2, BMP4, B3GNT8, BICDL1, ZNF747, TMEM121B, SLC4A8, APOBR, OSBPL6, RCAN2, GOLGA8K, HOXA11, TSPYL5, RUNX2, PWWP2B, RAB33A, PRKAG2, SEPTIN1, EPB41L1, RADX, CLEC1B, JAKMIP2,
GSTZ1, AKAP3, PINLYP, AXIN2, CNN2, SLC25A27, ETNK2, KCNK5, SIRPG, PRKAR2A, NDFIP2, KRTAP5-1, BICC1, AP3B2, PLEKHB1, STK38L, ZNF449, TCHH, SLC26A11, ARMCX4, C2orf81, CD3E, BEND6, USF3, EML5,
PIGH, PCOLCE2, TMEM184A, LZTS1, GAS2L1, CD4, SETD1B, GNAO1, RGPD2, FAIM2, ZNF683, GABARAPL1, OR3A2, GSTM5, RETN, XKR5, SH3GL2, NKX2-2, ZC3HAV1L, ACTG2, NEXMIF, SOCS4, LRRC61, FIGNL2, TMEM200B,
KIRREL2, SSH3, C1orf21, GIMAP7, HDAC4, SMIM3, CRISPLD1, CABCOCO1, NXPE3, TDRD9, FGFR3, BEX2, CAMSAP3, C20orf203, USP44, SPINT2, SAMSN1, SMC1B, ATPAF1, USP18, NKX2-5, IQCE, LINGO4, RAB4A, NT5C,
PARM1, EMILIN2, SEZ6L2, DCLK3, CXorf49B, WDFY3, TMEM170B, SATB2, SIPA1L1, RASSF8, CCNB3, VAT1, HOXD13, RGL4, RIPK3, STAC, RGPD1, TIRAP, ITGA3, TMEM272, VPS13D, BLTP1, ZFP92, CAMKV, TRIM31,
INA, BBOF1, GRAMD2B, CD28, ALOX5AP, ARHGAP39, CIB2, B4GALNT4, FOXD1, NCR3, CD99, PRKAR2B, ATP6V0A1, LTB, ENPP4, VANGL1, AK9, TMEM132E, EVL, POU4F1, LIME1, TLE2, DYNC2H1, IL17RA, B4GALNT1,
RYK, GLMP, BIN2, NAP1L5, KIF21A, AHI1, JAM3, HEYL, DUSP3, IL9R, MMRN2, AFF3, ACSL6, RNF149, MRGPRD, EIF4E3, CCDC163, AKTIP, C2CD4C, TSPAN2, BEND7, PDE3B, PGM2L1, UVSSA, CFAP184,
NCKAP1, MCOLN2, ADA2, ARHGEF4, CCP110, CXCR4, ATP2A3, MAGED4, KLHDC4, GGT7, SPACA9, CELSR1, WSCD2, OGN, PNMA2, AAK1, CPA5, STK4, TCEAL9, ADORA1, TUSC3, NSG1, TIMP3, KIF3A, C2CD3,
KLHDC8B, VWDE, SEC14L2, COXFA4L2, FRMD6, FLT4, COL16A1, POU3F2, KCNC1, PRR23D2, ATP6V0E2, H1-0, LRRC36, ICA1L, SLA2, CRPPA, MATCAP2, ST3GAL5, KCNMB4, LACTB2, ALS2, SMIM24, SLC22A5, HCST, RNASE6,
TCEAL1, ATOH8, NDN, EVX2, OR10R2, YIPF1, MAMLD1, NKX6-1, FNBP1L, MAGEA9B, ABLIM1, SPART, PTPN7, TSSK6, C1orf53, SELENOW, WNT5A, GRAP2, ZBTB43, MSLN, C1QTNF9B, CD55, EML6, RESF1, SPON2,
OTOF, EFHD1, TRPC1, ESRP1, NT5DC1, PLEKHG4B, PAX9, RAD54L2, CALCB, ARHGAP9, CD300A, TRIM9, NCAPG, LPXN, AASS, MORN1, EGR4, CORIN, DOCK5, HACE1, OXSM, KIAA0513, THY1, PCDHAC1, C14orf39,
RAB4B, KCTD19, HRH3, FNDC8, NPHP4, CD2, TVP23C-CDRT4, GAS7, HOXC11, ACSF3, BCHE, AVPR2, FBLN2, USP11, STAT4, ARHGEF26, FAM174B, PAFAH2, SLC41A2, PSMA8, MKRN3, ADCYAP1, PROS1, GXYLT2, TMEM59L,
CEP85L, HEATR6, NXF3, BEX4, GAREM2, SLC18B1, PMEPA1, TBC1D10C, CCND2, SLC7A1, CA8, GALNT12, CADM1, SPMIP1, ZNF862, RALGAPA1, CTXN2, FZD6, SLC60A2, VWA5B2, SOCS3, NBPF11, LMAN1L, MYO7B, PERM1,
NEURL1, ANXA5, CX3CR1, ADAMTS19, GPR152, CHN1, INSM2, MEIS1, BARHL2, PREX2, PTTG1IP, CEBPD, TSLP, TEAD1, SPTB, SLC8A2, GALNT6, NOVA1, TRPM5, GOLGA1, CDHR1, SH2D3C, ZNF274, MCEMP1, FAM241B,
MKI67, HESX1, HSD11B2, UNC13B, PECAM1, CHI3L2, OR10T2, ZXDA, DPEP3, KCNAB2, STOML1, PTGES3L, C11orf21, TMEM185B, TMEM255B, EFCAB14, CARD11, CHST2, DZIP1L, AHNAK, SLC16A3, CELF5, DUX4, TMEM168, PLEKHH1,
RASGEF1A, HCN3, RND2, LOC102724652, ERRFI1, PPP1R3B, DMRTA2, FSTL1, SP9, TMC8, SULT1A1, C3orf80, SMIM10L2B, RELL2, ZDBF2, TMEM74, HYDIN, ADGRE1, TSTD1, PDE6B, BTBD9, PTMS, CBY3, ARG2, TSHZ3,
SH3BP5, NDST3, OTX1, EEF1AKMT1, GZMB, XCR1, ISL2, LOC102724971, AIF1, TRIM46, TNNT3, TNS4, GSTM1, SH3TC1, RAD9B, TET1, ZC3H12B, CYP26B1, MGAT4A, CDK6, EPHA10, JAKMIP3, CD1B, MMP25, LRRC10B,
HPGD, PDE9A, CBX8, ABCG1, TK2, SHISA2, TRIM36, CAPN5, NF1, ENDOV, NUP62CL, AADAT, NECTIN3, RTP5, PFN2, CXorf58, TDRKH, IFITM10, LAX1, CYP2U1, DCBLD1, ZMYM2, RIOX2, CBARP, GDAP2,
SLC25A43, FAM161B, ENTPD5, KIAA0319, MFAP3L, SH2D7, ENO2, GPR34, ANTXR1, CCR8, RFX8, LOC102724023, NEUROG2, RORA, APBB3, CXCR3, TMEM79, PRSS2, CLIP4, MLLT3, WWC1, MCF2L, FNDC10, GJD3, PCDHB8,
FAM229B, TNFSF8, CD247, HOXB3, CTSW, SLCO1B1, IL22RA2, KCTD12, P2RY1, YBX2, FMN2, TAS1R3, PURG, TLE3, LIAT1, TSPYL4, LMO1, ARHGEF39, GNB3, SLC44A5, TCEAL6, DENND1C, DOK2, BEX3, KCP,
SLC18A2, SPATA6, BTBD6, PROX1, IL31RA, GLB1L, ONECUT2, GIMAP1, TRIQK, MB21D2, RAB37, S100P, PLEKHA7, TNIK, TAS2R40, HOXA13, TMOD1, SMIM33, VAMP2, PPP1R13B, MAPDA, LMLN, MTCL3, FAM184A, PLAG1,
TCF7, GCNT4, LHX9, SLC16A6, RAP1GAP, SSH1, P2RX2, NPAS2, ETV1, ITGAL, SLX4, EPOR

Gene set: GSE120612 4 V 1 ETOPOSIDE HUMAN
Study: GSE120612
